Gene set: prochlorperazine-5010
Species: Homo sapiens
Database: Enrichr library Old CMAP
Set type: genes differentially expressed after treatment with a drug or compound
Resource: http://www.broadinstitute.org/cmap/

Up-regulated or higher (100):
- PIP5K1A (phosphatidylinositol-4-phosphate 5-kinase type 1 alpha)
- GNAO1 (G protein subunit alpha o1)
- IFI44 (interferon induced protein 44)
- S100A8 (S100 calcium binding protein A8)
- APOL2 (apolipoprotein L2)
- CLTC (clathrin heavy chain)
- TRIM21 (tripartite motif containing 21)
- MMP13 (matrix metallopeptidase 13)
- SYT11 (synaptotagmin 11)
- DUSP13B (dual specificity phosphatase 13B)
- PPFIBP2 (PPFIB scaffold protein 2)
- SLC7A11 (solute carrier family 7 member 11)
- GOLGA8A (golgin A8 family member A)
- TP53I11 (tumor protein p53 inducible protein 11)
- ARTN (artemin)
- GPR153 (G protein-coupled receptor 153)
- RAD23B (RAD23 nucleotide excision repair protein B)
- IFIT1 (interferon induced protein with tetratricopeptide repeats 1)
- OASL (2'-5'-oligoadenylate synthetase like)
- SAMD9 (sterile alpha motif domain containing 9)
- SHFL (shiftless antiviral inhibitor of ribosomal frameshifting)
- MAFF (MAF bZIP transcription factor F)
- ZNF304 (zinc finger protein 304)
- HIRA (histone cell cycle regulator)
- GPR3 (G protein-coupled receptor 3)
- IFIH1 (interferon induced with helicase C domain 1)
- HSPA6 (heat shock protein family A (Hsp70) member 6)
- HMOX1 (heme oxygenase 1)
- IFI27 (interferon alpha inducible protein 27)
- TAP1 (transporter 1, ATP binding cassette subfamily B member)
- ISG15 (ISG15 ubiquitin like modifier)
- SP110 (SP110 nuclear body protein)
- SP100 (SP100 nuclear body protein)
- PDE6B (phosphodiesterase 6B)
- DUSP4 (dual specificity phosphatase 4)
- ZNF37BP (zinc finger protein 37B, pseudogene)
- OAS1 (2'-5'-oligoadenylate synthetase 1)
- C8A (complement C8 alpha chain)
- LARP6 (La ribonucleoprotein 6, translational regulator)
- IRF9 (interferon regulatory factor 9)
- ATP8B2 (ATPase phospholipid transporting 8B2)
- IFITM1 (interferon induced transmembrane protein 1)
- ISG20 (interferon stimulated exonuclease gene 20)
- BST2 (bone marrow stromal cell antigen 2)
- PLTP (phospholipid transfer protein)
- LAMP3 (lysosome associated membrane protein 3)
- KCND3 (potassium voltage-gated channel subfamily D member 3)
- ICAM1 (intercellular adhesion molecule 1)
- PMAIP1 (phorbol-12-myristate-13-acetate-induced protein 1)
- C14orf132 (chromosome 14 open reading frame 132)
- DDX60 (DExD/H-box helicase 60)
- CEMIP (cell migration inducing hyaluronidase 1)
- PLSCR1 (phospholipid scramblase 1)
- MX2 (MX dynamin like GTPase 2)
- PML (PML nuclear body scaffold)
- HMGA1 (high mobility group AT-hook 1)
- CGA (glycoprotein hormones, alpha polypeptide)
- IFI6 (interferon alpha inducible protein 6)
- SLC26A1 (solute carrier family 26 member 1)
- IRF7 (interferon regulatory factor 7)
- SOX13 (SRY-box transcription factor 13)
- IFIT3 (interferon induced protein with tetratricopeptide repeats 3)
- ZNF407 (zinc finger protein 407)
- RCN3 (reticulocalbin 3)
- IFI35 (interferon induced protein 35)
- USP18 (ubiquitin specific peptidase 18)
- PTGER3 (prostaglandin E receptor 3)
- TAOK1 (TAO kinase 1)
- IL4R (interleukin 4 receptor)
- STAT1 (signal transducer and activator of transcription 1)
- XAF1 (XIAP associated factor 1)
- SLC7A8 (solute carrier family 7 member 8)
- SPTLC3 (serine palmitoyltransferase long chain base subunit 3)
- FILIP1L (filamin A interacting protein 1 like)
- ATN1 (atrophin 1)
- OAS2 (2'-5'-oligoadenylate synthetase 2)
- THAP3 (THAP domain containing 3)
- NOL12 (nucleolar protein 12)
- SUN1 (Sad1 and UNC84 domain containing 1)
- IFIT5 (interferon induced protein with tetratricopeptide repeats 5)
- INHBA (inhibin subunit beta A)
- WSCD1 (WSC domain sialate O sulfotransferase 1)
- TMPRSS4 (transmembrane serine protease 4)
- LAMA4 (laminin subunit alpha 4)
- RIGI (RNA sensor RIG-I)
- ABCC2 (ATP binding cassette subfamily C member 2)
- OAS3 (2'-5'-oligoadenylate synthetase 3)
- EFNB3 (ephrin B3)
- SEMA3B (semaphorin 3B)
- HERC5 (HECT and RLD domain containing E3 ubiquitin protein ligase 5)
- PARP12 (poly(ADP-ribose) polymerase family member 12)
- EHD2 (EH domain containing 2)
- HERC6 (HECT and RLD domain containing E3 ubiquitin protein ligase family member 6)
- APLP1 (amyloid beta precursor like protein 1)
- ZCCHC24 (zinc finger CCHC-type containing 24)
- STS (steroid sulfatase)
- EGR3 (early growth response 3)
- TLR2 (toll like receptor 2)
- MAGOH2P (mago homolog 2, pseudogene)
- AMPD1 (adenosine monophosphate deaminase 1)

Down-regulated or lower (100):
MARCHF3, ABHD17B, ADAM15, AFF4, ANKFY1, ARID3B, ARRB1, ATG16L1, B3GNT2, BRIP1, BSG, C1orf105, C8ORF60, CA5BP1, CATSPERZ, CBL, CCDC22, CDC37, CIDEC, COMMD10, CST6, CWF19L1, DRC9, DUSP2, EFNA3,
EIF2S3, ERCC4, ERN2, EXOC5, FGGY, FRMD1, FRS2, FSTL3, FUZ, GALK1, GDE1, GIT2, GLUD2, GNA13, GTF2I, H3C8, HMGB3P1, HP1BP3, HS3ST3A1, INCENP, IPO8, KCTD20, KMT5A, KPNA4, KRT13,
LIG3, MDM4, MPDU1, NMD3, NT5E, PCDHB3, PDK1, PGGT1B, PIM2, PMCH, PPCS, PRF1, PRKCE, PSMC3, PTPN14, R3HCC1L, RAB30, RAB3D, RFTN1, RNF19A, RNF25, RPL13P5, RRAGB, RRP1, SCYL2,
SENP2, SGPP1, SGTA, SH2D4A, SIX1, SLC35C1, SLIT2, TBL1XR1, TCTN1, TEX30, THBS3, THRAP3, TMEM230, TPST2, TSGA10, UBE2S, USB1, USP5, VAV1, WDR25, ZBTB6, ZNF227, ZNF253, ZNF286A, ZNF675
